# A549 MC1568 10UM 72H

Organism: Homo sapiens
Source: Enrichr library Sciplex Drug Perturbation Signatures 2025
Set type: genes differentially expressed after treatment with a drug or compound
Resource: https://jaspar.elixir.no/

Up-regulated or higher (499):
AARS1, AATF, ABCC3, ABCC4, ABLIM1, ADNP, AFDN, AFF1, AFF4, AFTPH, AGFG1, AHCYL2, AHI1, AHNAK2, AKAP13, AKT3, ANK3, APP, APPBP2, APTX, ARFGEF2, ARFGEF3, ARHGAP12, ARHGAP21, ARHGAP24,
ARHGAP26, ARHGAP5, ARHGEF12, ARHGEF28, ARIH1, ARPC2, ATG5, ATOSA, ATP1B3, ATP6V0A1, ATP9A, ATP9B, ATXN1, ATXN2, AVL9, BAIAP2L1, BASP1, BCAS1, BCAS3, BDP1, BICC1, BIRC6, BLVRB, BMPR1B, BMPR2,
BRAF, BRWD3, C1GALT1, C2CD5, CA12, CACNA1D, CAMK2N1, CAMSAP2, CASC3, CBFA2T2, CCAR1, CCM2, CD55, CDC42BPA, CDC42SE2, CDH17, CDK5RAP2, CEACAM6, CELF1, CFH, CFLAR, CHKA, CHPT1, CKAP4, CLASRP,
CLIP2, CLOCK, CNKSR3, CNNM1, CNNM2, CNOT10, CNTN1, CNTNAP3, COL4A3, COMT, CP, CPEB4, CPLANE1, CPPED1, CRK, CRYBG3, CSNK1A1, CSNK2A2, CSTPP1, CTBP2, CTSL, CUEDC1, CUL3, CUX1, CXADR,
CYB5B, DARS1, DDIT3, DENND4A, DENND5B, DGKG, DHRS3, DNAAF9, DNAH14, DNM1L, DNPEP, DOCK1, DOCK4, DPY19L1, DSPP, DTNB, ECE1, ECHDC1, EEF1B2, EHBP1, EIF4G3, ELL2, ELMO1, EML4, ENOSF1,
ENSA, EPHX1, EPS8, ERBB3, ERN1, ESYT2, ETF1, ETNK1, ETV6, EVA1C, EXOC6, EXOC6B, FAM107B, FAM168B, FBXL20, FBXW8, FCGBP, FDPS, FER1L6, FGL1, FHIT, FILIP1, FN1, FNDC3A, FOCAD,
FOSB, FOXO1, FOXO3, FUBP3, FYCO1, GAB2, GART, GCC2, GCFC2, GFPT1, GGNBP2, GIGYF2, GLG1, GLS2, GLYR1, GNB5, GOLM1, GOSR1, GPCPD1, GPX2, GRAMD1A, GRAMD1B, GSAP, GSE1, GTF2I,
HEATR5A, HIBADH, HIPK3, HKDC1, HLA-E, HLCS, HNRNPL, HOMER2, HSPA9, ICE1, IFT81, IL6ST, INO80, IRAK2, ITGB5, ITPR2, KANK1, KAT6B, KDM3B, KIAA0232, KIAA1549, KLF5, KLHL20, KLHL24, KLHL5,
KMT2C, KRIT1, KYNU, LANCL2, LAPTM4A, LARP4B, LCOR, LDLRAD4, LGMN, LHFPL2, LIMCH1, LIMD1, LIPH, LITAF, LMAN1, LMBR1, LPGAT1, LPP, LRMDA, LRRFIP1, LRRK2, LTBP4, LUC7L, MACROD2, MAP3K2,
MAPK1, MAPK14, MAPK8, MARCHF7, MCU, MDM2, MED13, MEF2A, METTL16, MGA, MICU2, MKLN1, MLPH, MMAB, MNAT1, MORF4L2, MSH3, MTA3, MTCL1, MTDH, MTHFD1L, MUC5AC, MUC5B, MUSK, MXD4,
MYO1D, MYO1E, MYO6, NBAS, NBEA, NCKAP5, NCOA1, NEB, NFAT5, NFE2L2, NFIB, NFKB1, NFX1, NOSTRIN, NPEPPS, NPLOC4, NR1D2, NR1H2, NR4A1, NRG1, NTN4, NUCB1, NUMB, OGA, OPA3,
OPHN1, OSBPL3, OSBPL9, P4HB, PABPC1, PACS1, PAFAH1B1, PAFAH1B2, PAICS, PAPPA, PAPSS2, PARVA, PBRM1, PCDH9, PCDHB16, PCM1, PDE8A, PERP, PGM2L1, PHACTR4, PHLPP1, PHLPP2, PI4KA, PIAS1, PIK3C2A,
PITPNC1, PITPNM2, PLA2G4A, PLCB1, PLD5, PLEKHA1, PLEKHH2, PLS1, PNISR, PON2, POU2F1, PPARG, PPFIBP1, PPP1R13B, PPP1R21, PPP2CB, PPP3CB, PRKAA1, PRKAG2, PRKCI, PRKCSH, PRPF3, PRPF6, PSD3, PSMD5,
PSME4, PTAR1, PTBP3, PTCD3, PTPN11, PTPN4, PTPRA, PTPRF, PTPRK, PTPRM, PUM1, PUM2, RAB27B, RABGAP1L, RALGAPA1, RALGAPA2, RANBP17, RAPH1, RARB, RASSF8, RBFOX3, RBM15, RBM39, RBM41, RBM6,
RBPMS, RC3H2, RCN1, RELB, RGS17, RHBDD1, RHOBTB1, RHOQ, RHPN2, RIN2, RNF111, RNF130, RNF145, RNF19A, RPL13A, RPRD2, RPS19, RPS6KA3, RPS9, RREB1, RRP12, RSL24D1, RSRC2, RYBP, SAMD4A,
SATB2, SCFD1, SCMH1, SEC23A, SEC31A, SECISBP2, SELENOS, SENP5, SENP6, SEPTIN6, SERINC5, SETBP1, SH2D4A, SH3KBP1, SH3PXD2A, SH3RF1, SHLD1, SIDT1, SLA2, SLC12A2, SLC22A3, SLC2A3, SLC38A2, SLC4A7, SMAD2,
SMC6, SMOC1, SMURF2, SNAP25, SPAG9, SPATS2, SPIDR, SPNS1, SPPL2A, SQSTM1, SREK1IP1, SRSF4, SSR2, ST6GAL2, STAG2, STK24, STRN3, SUPT5H, SYAP1, SYT1, TACC1, TACC2, TANC1, TANC2, TANK,
TAOK3, TBC1D15, TBC1D8, TBXAS1, TCF25, TESC, TFDP2, TFPI, TGFBR1, THOC2, THSD4, TIGAR, TLK1, TM4SF20, TMC5, TMEM165, TMTC2, TNFSF15, TNRC6B, TOM1L2, TP53, TP63, TPD52L1, TPST1, TRA2A,
TRAPPC10, TRERF1, TRIP11, TRPM7, TSG101, TSPAN14, TTL, TTLL10, UBE2K, UBE2Q2, UBE2Z, UBTD2, UGDH, UNC13A, UNK, USP32, USP34, USP36, USP9X, VCAN, VEZT, VMP1, VOPP1, VPS13B, VPS54,
VRK3, WAC, WDFY2, WDR44, WDR45B, WDR59, WIPF1, WSB1, WWOX, XRN1, YAF2, ZBTB20, ZC3H8, ZC3HC1, ZDHHC17, ZFHX3, ZKSCAN1, ZNF148, ZNF281, ZNF609, ZNF618, ZSWIM6, ZSWIM7, ZZEF1

Down-regulated or lower (500):
NRIP1, VGLL4, UBE2O, NUCKS1, DCAF6, ATXN10, MAGI3, GABRB3, TIMELESS, LRPAP1, TK1, DDX46, CKAP5, SLC7A11, SOCS5, RAD51B, TMCC1, CEP89, LMTK2, KRT81, MAPK1IP1L, CCDC88A, UXS1, KDSR, BTRC,
MYBBP1A, COL4A5, TPM3, HSP90AB1, DSCAM, AFAP1, NEDD4, SMG6, ATXN7L1, GSK3B, MSRB3, IQCB1, CYP24A1, TPM4, NAA20, CCT4, TBCD, AVPI1, CAPNS1, PAPOLA, ABI2, PLEC, MRTFA, MGST1, HSP90AA1,
ZNRF3, GIPC1, CPEB2, TPR, KIRREL1, SEC11A, UBL4A, UBA2, NAMPT, COX4I1, NEDD8, RABEP1, NEIL3, SPTBN1, LOC112694756, JAK1, NUP153, IGF1R, BRCA1, ANXA11, RPH3AL, MGST3, LGR4, SKA2, ZNF398,
GPS1, ABL2, ROCK1, KIFC3, ANKAR, DNAJC5, HSP90B1, PRR11, CLASP1, PRIM2, HNRNPU, CANX, SF3B2, EIF1, POLK, PA2G4, TBC1D22A, IPO7, KRT18, FLNA, ASXL1, PPM1H, CEP128, RUSC2, PRRC2C,
TM7SF3, ABCC1, RPL39, ZNF280D, CALR, EPN2, TBC1D5, SLC38A1, COX8A, TOP2A, CTDSP1, PLCB4, ZNF43, TTC28, PDIA6, PDE4B, GAPDH, SLC7A5, DICER1, FANCD2, SRBD1, CLPTM1, RPS5, VPS72, NCOA3,
KRT7, RPLP1, JPT1, C1QBP, RSRC1, MECP2, ASXL2, CPT1A, SIPA1L3, LMAN2, IFT88, CLTC, NARS2, EPB41L2, FLNB, NUMA1, RBMX, HSPA1A, PHGDH, TALDO1, NUP107, AGR2, SP3, NRCAM, MCPH1,
LRPPRC, LMNA, RPL29, ANP32B, GALNT15, KDM6A, KNTC1, EGFR, ASPM, DAND5, KIF14, ZBTB38, PDS5A, JMJD1C, DCAF5, B4GALT5, IDH1, TKT, CCT5, PRDX1, TUBA1B, ENAH, PAK4, HPCAL1, CDC123,
DHDDS, ABTB3, FUT8, ALCAM, SNRPD2, TUSC3, EFNA5, PAN3, NUAK2, PPP1CB, TRIM28, POTEF, ALDH2, FAU, TOP3A, HADHA, ALDH3A1, EPRS1, AAK1, MORF4L1, TAOK1, EMC7, ZMAT4, DDB2, FDFT1,
FANCI, LONP2, PWP1, CENPB, ZNF146, FTL, MRPL13, GNPDA1, KRT8, LDHA, RPN2, KLHL8, PDLIM5, GRB2, PTGR1, ARID4B, CHORDC1, NOLC1, RAB10, PRKDC, BICD1, AKR1C2, PSMC4, GULP1, SIK2,
RBL1, SFXN5, POGZ, MED13L, TMSB4X, STRN, STAT3, NCOR2, MAP3K14, PTK2, RASAL2, VCP, BSG, TUBB, R3HDM1, VWA8, CCND1, FBXO42, KIF4A, CENPP, SNRPA, EPDR1, SUPT16H, RPL12, GIT2,
ARID1B, CRTAC1, PTPRG, MTCL2, DDX6, DDX56, SLC4A2, CLASP2, RRM1, NUP155, FAM13B, ABCC2, RPS12, SND1, DLGAP5, DHX29, S100A10, PLCH1, SDC1, MYO9B, TMPO, ATAD2B, S100A4, PRKCA, STK32B,
RAD23A, GPR135, KIF18A, ARHGAP35, UBE4B, OSBPL1A, INTS4, SLC1A5, EIF5AL1, MTHFD1, ERC2, PPIB, TNS3, EIF2B3, HELLS, CACNA2D1, KDELR1, SLC19A1, SRFBP1, ACTN4, JUP, PGRMC1, EDF1, RBM47, ATG7,
HERC2, CORO1C, PRPF40A, SLCO3A1, NCAPD2, OLA1, DAPK1, LARP1, UBXN7, PPP3CA, TTC7A, CDKL5, ANXA1, CAV1, ASAP2, EIF5B, CENPE, CMTM6, POLR1A, MPG, FTO, HACD2, RAB3GAP1, ABHD2, GALNT2,
ATAD2, RPL19, ENO1, POLE2, CBFB, MAP2K5, ZMYM4, AP3B1, BRIP1, NR6A1, UBP1, AKR1C3, RDX, AKAP1, SEPTIN9, MYOF, MLEC, ALDH1A1, KIF11, RTN4, KNL1, USP24, UBE2E1, NACC2, KIF21A,
FOXK1, PDE3A, TRAPPC8, PKM, GTF3C1, LGALS3BP, DNMT1, CEP350, TCF7L2, GPS2, DSG2, RPL15, MAP1B, GCLC, TCEA1, ASH1L, YWHAE, CHD1, CTSD, SUMO2, APRT, ACTG1, RPL7A, SRPK2, CD151,
NPM1, TXNRD1, ZNF207, ITGB1, SLC38A10, NCAPD3, FBXO17, GLIS3, STIL, CSE1L, MEGF9, RPL37A, ASPH, ELP4, CDK6, KPNA2, DIAPH3, RTTN, ARHGAP11B, PARP1, JARID2, PPCDC, COP1, LAMC1, PDE7B,
RUVBL2, BRI3BP, MPRIP, HSPD1, UTP20, UBQLN1, SKIC3, TMBIM6, KATNBL1, TAGLN2, SVIL, CLIP1, DBF4B, SLF1, MCM7, CHD9, FTH1, IQGAP1, CMSS1, GMPS, PCGF6, NRP1, NCOR1, RHEB, CHD3,
EHMT1, EDN1, RPL18, HECTD4, AK8, MYADM, KIAA0586, VIM, CENPF, AP2B1, HUWE1, AKR1B10, DDX17, WDR62, ABL1, CLNS1A, NLN, IGF2BP1, TMX2, PHIP, MARCHF5, HERC4, FAM168A, PARD3, ESF1,
FBXL17, UBC, CHD4, LMNB1, SOCS6, SLIT3, SLMAP, MELK, DNA2, HNRNPC, POLR2A, ZNF346, CST3, ADCY8, CMIP, POLR1B, MPHOSPH9, GSR, AOPEP, VPS13D, CHTOP, NOP56, SETD2, PHB2, COXFA4,
POLA1, MRPS34, WWC1, ZNF714, FGD6, ATP1B1, XRCC5, FAT1, PAWR, ANXA2, TPX2, HP1BP3, ITPRIPL2, PHB1, XPNPEP3, BRCA2, HSPA5, RPL28, PDE4D, NUDCD3, HNRNPUL1, ANLN, NSD2, MKI67, OSGIN2
